Set: isocarboxazid-4706
Species: Homo sapiens
Database: Harmonizome dataset CMAP Signatures of Differentially Expressed Genes for Small Molecules
Set type: small molecule perturbation
Association: gene-small molecule associations by differential expression of gene following small molecule perturbation
Measurement: gene expression by microarray

Increased expression (99):
- ACVR1B (activin A receptor type 1B)
- AFF2 (ALF transcription elongation factor 2)
- AQP3 (aquaporin 3 (Gill blood group))
- ARTN (artemin)
- BCL2L11 (BCL2 like 11)
- BTG2 (BTG anti-proliferation factor 2)
- CADM4 (cell adhesion molecule 4)
- CASP2 (caspase 2)
- CAV2 (caveolin 2)
- CBL (Cbl proto-oncogene)
- CCNK (cyclin K)
- CCR7 (C-C motif chemokine receptor 7)
- CD47 (CD47 molecule)
- CD83 (CD83 molecule)
- CDC14A (cell division cycle 14A)
- CDK18 (cyclin dependent kinase 18)
- CDK20 (cyclin dependent kinase 20)
- CHRNE (cholinergic receptor nicotinic epsilon subunit)
- CYP3A5 (cytochrome P450 family 3 subfamily A member 5)
- DMXL2 (Dmx like 2)
- DOC2B (double C2 domain beta)
- EFNB3 (ephrin B3)
- EIF4G2 (eukaryotic translation initiation factor 4 gamma 2)
- ERN1 (endoplasmic reticulum to nucleus signaling 1)
- FDPS (farnesyl diphosphate synthase)
- FRMD4A (FERM domain containing 4A)
- GARNL3 (GTPase activating Rap/RanGAP domain like 3)
- GIT2 (GIT ArfGAP 2)
- GLYR1 (glyoxylate reductase 1 homolog)
- GNAQ (G protein subunit alpha q)
- GNAZ (G protein subunit alpha z)
- GOLGA2 (golgin A2)
- HBEGF (heparin binding EGF like growth factor)
- HPX (hemopexin)
- INCENP (inner centromere protein)
- IRAG2 (inositol 1,4,5-triphosphate receptor associated 2)
- ITGBL1 (integrin subunit beta like 1)
- JPH3 (junctophilin 3)
- KDM5A (lysine demethylase 5A)
- KIAA1654
- LDB1 (LIM domain binding 1)
- LIG4 (DNA ligase 4)
- LILRB3 (leukocyte immunoglobulin like receptor B3)
- LLPH (LLP homolog, long-term synaptic facilitation factor)
- LOX (lysyl oxidase)
- LRP12 (LDL receptor related protein 12)
- LRP2 (LDL receptor related protein 2)
- MAU2 (MAU2 sister chromatid cohesion factor)
- MSX2 (msh homeobox 2)
- MTHFR (methylenetetrahydrofolate reductase)
- MUC5B (mucin 5B, oligomeric mucus/gel-forming)
- NDRG2 (NDRG family member 2)
- NMT1 (N-myristoyltransferase 1)
- NT5M (5',3'-nucleotidase, mitochondrial)
- NUPR1 (nuclear protein 1, transcriptional regulator)
- OBSCN (obscurin, cytoskeletal calmodulin and titin-interacting RhoGEF)
- ONECUT2 (one cut homeobox 2)
- PAOX (polyamine oxidase)
- PARD6B (par-6 family cell polarity regulator beta)
- PARP8 (poly(ADP-ribose) polymerase family member 8)
- PCDHA6 (protocadherin alpha 6)
- PCM1 (pericentriolar material 1)
- PDE4C (phosphodiesterase 4C)
- PGR (progesterone receptor)
- PPIL2 (peptidylprolyl isomerase like 2)
- PPP5C (protein phosphatase 5 catalytic subunit)
- PRAMEF11 (PRAME family member 11)
- PRKD1 (protein kinase D1)
- PTHLH (parathyroid hormone like hormone)
- RAD52 (RAD52 DNA repair protein)
- RALGPS2 (Ral GEF with PH domain and SH3 binding motif 2)
- RASGRF1 (Ras protein specific guanine nucleotide releasing factor 1)
- RFXAP (regulatory factor X associated protein)
- RGS6 (regulator of G protein signaling 6)
- RHBG (Rh family B glycoprotein)
- RIMS2 (regulating synaptic membrane exocytosis 2)
- RPL10 (ribosomal protein L10)
- SERPINA1 (serpin family A member 1)
- SERPINI1 (serpin family I member 1)
- SFI1 (SFI1 centrin binding protein)
- SH3BP2 (SH3 domain binding protein 2)
- SIPA1 (signal-induced proliferation-associated 1)
- SLC17A7 (solute carrier family 17 member 7)
- SLC22A14 (solute carrier family 22 member 14)
- SLC26A1 (solute carrier family 26 member 1)
- SMAD1 (SMAD family member 1)
- SMAD3 (SMAD family member 3)
- SPON2 (spondin 2)
- SRD5A3 (steroid 5 alpha-reductase 3)
- SRPRA (SRP receptor subunit alpha)
- SSPN (sarcospan)
- STX7 (syntaxin 7)
- SYNE3 (spectrin repeat containing nuclear envelope family member 3)
- TAAR3P (trace amine associated receptor 3, pseudogene)
- THOC5 (THO complex subunit 5)
- WIPF1 (WAS/WASL interacting protein family member 1)
- ZMYND11 (zinc finger MYND-type containing 11)
- ZNF112 (zinc finger protein 112)
- ZNF652 (zinc finger protein 652)

Decreased expression (98):
ABCC2, ABHD17B, ACBD4, AFF4, AMT, ARHGEF17, BAHCC1, BBC3, CACNA1H, CAMK1, CCP110, CD3D, CHML, CHST2, CNKSR1, CRYBG3, CST6, CYP1A1, CYP4F8, DOCK1, DYRK3, EGFL7, EHMT1, ELSPBP1, ERCC2,
FAAP24, FAM204A, FBXW7, FRS2, GFPT2, GLRA1, GRAMD1C, H2AC14, H2BC17, HDAC11, HOXA4, IKBKE, INF2, INPP5J, IRAK4, IRF1, IRF2BP1, ITGA3, ITPKC, KDM7A, KIAA0319L, KIF13A, KLHL25, KMT5A, KPTN,
KREMEN2, KRT15, KRT31, LINC03124, LOC390998, LRIG1, LRRC37A2, MYLK, NAG18, NFKBIB, NOS1AP, NPIPB15, NXPH4, OR2F1, OR7E156P, PAFAH1B2, PDE12, PIK3R2, PIM2, PLEKHA6, POLH, POLM, PPP4R3B, PRKACG, PTPN14,
PTPRCAP, PTPRS, RAB3A, RAB3D, RAD54L2, RELB, RIN1, RNASEL, SAMD9, SCML2, SEC14L2, SLC35C1, SPRR2B, STAG3L1, SYNC, TENT5C, TFAP4, THNSL2, VPS33A, WDR62, XYLT1, ZBTB25, ZNF778
